Organism: Homo sapiens
Source: Harmonizome dataset CM4AI KOLF21J CRISPRi Gene Perturbation Atlas
Set type: gene perturbation
Association: gene-gene perturbation associations by differential expression of gene A following perturbation of gene B
Measurement: gene expression by RNA-seq

Increased expression (272):
USH1G, PRELP, GFRA3, PKP1, GRXCR2, RIMBP2, CCNB3, TBX18, MYBPC1, SH2D7, DUSP10, WT1, TKTL1, HCRTR1, PPBP, KREMEN2, PDILT, LDHB, UPK3B, ENPP6, LURAP1L, ARID3B, SLC26A1, DUXB, ALOX15,
IGFL3, CELF3, IL22RA1, CEP295NL, XCL1, FABP3, DPEP2, FAM216B, ATOH8, CAPS, DENND6B, MYO1A, RNF133, ATP1A4, RPEL1, MYL2, THEMIS, PRR22, S100A2, CCDC38, MEIKIN, SSTR3, FBLN7, TRIM73, REN,
SLC39A4, FAM221B, CXCL2, GUCY2D, C3orf22, MS4A15, GPHB5, PSCA, EVPL, TBX20, IRF2-DT, H3-5, STYXL2, NECTIN4, VN1R1, HTRA4, DNAAF1, SPRR2F, PKD2L1, TAF9B, SLC2A2, SLC1A7, LMNTD1, CCN3, ILRUN,
DEPP1, CIMAP1D, LINC02798, MDFIC2, SPAAR, H2BC12L, H4C12, TMEM272, TMEM225B, MEIOSIN, FLACC1, SPATA46, CABCOCO1, ASB4, C15orf62, F5, CXCL14, COL6A3, IL31RA, EDAR, IRF8, IRF4, CLDN5, RAB43, ACOT4,
ATP13A4, ELAVL3, DDX43, ACP1, C1orf162, HAPLN1, OSTN, DYNAP, FGFBP1, IL7R, PLB1, BARX2, CLDN22, CDKN2A, GJD4, ARMS2, PRRT1, IL6, CPED1, CLCF1, NACA2, MTIF3, SLC11A1, TREH, DRD2,
C2CD4B, DHH, PPP1R14D, SCARF1, SLC22A24, FAM135B, ZNF843, KLK7, SERINC4, KXD1, OAZ3, EBF3, CCDC154, GLYATL3, OXGR1, DNAH12, RAD51AP2, HSD17B13, KLHL1, BTNL8, CXCR4, S100Z, WFDC8, LRRC15, ITGA11,
SERPINB5, SERPINB3, KCNA5, PCDHAC1, LMX1A, FBXO15, TTC22, SMPD1, ZNF831, GOLGA8N, OR52N5, UPK1A, RIN1, POU4F1, IGIP, FGR, COL9A2, CLEC9A, B4GALNT1, PRSS37, PENK, CTSF, F13B, AKR7A3, CCNI2,
MSMP, GFY, SHOX2, LEP, ST18, C10orf90, SGK2, CLCNKB, LY6G5C, TMEM45B, CD8A, AKTIP, CYP2C19, MMP3, PPP1R35, SPDYE2B, SGCG, G6PC2, CHTF8, NLRP5, AOC1, CHRDL2, LHX6, GPR150, TCN1,
SLC38A11, MST1, AMER3, ANKRD62, AMER2, NEK5, ZNF679, PRRX2, PCDHGB5, FBXO39, PCDHGB1, ATG4A, IL18, SOX30, GPRC6A, ZNF428, DNAJB1, DHPS, KIAA1671, CHST1, LMBRD1, RDH10, NCCRP1, DNAH6, SH3PXD2A,
DAGLA, ATP6V1G1, ACTR5, FLAD1, APOOL, JUP, PSMD8, WDR76, PPM1B, CACNA1F, MTLN, ALG5, RBM28, AIG1, COPS7B, ZNF232, CCDC73, RCE1, TOMM40L, VPS41, CPD, AK6, KYAT1, RUNX1, PPIL3,
HYKK, SH3RF2, RPS25, ARHGAP25, STK39, CREBBP, WDR53, VIPR1, UBE2I, ZNF354A, ABTB2, MTMR8, ZNF22, ASPNAT, SCAP, RPL39L, CEBPB, EXOSC6, ZPR1, HIVEP2, CEP83, NPEPPS

Decreased expression (122):
- ALKAL1 (ALK and LTK ligand 1)
- NPSR1 (neuropeptide S receptor 1)
- THRSP (thyroid hormone responsive)
- SNPH (syntaphilin)
- ZNF551 (zinc finger protein 551)
- FSCN3 (fascin actin-bundling protein 3)
- CDKN1C (cyclin dependent kinase inhibitor 1C)
- HEPHL1 (hephaestin like 1)
- RASSF6 (Ras association domain family member 6)
- RAC2 (Rac family small GTPase 2)
- ATP2A1 (ATPase sarcoplasmic/endoplasmic reticulum Ca2+ transporting 1)
- IKZF3 (IKAROS family zinc finger 3)
- MAST1 (microtubule associated serine/threonine kinase 1)
- ST8SIA1 (ST8 alpha-N-acetyl-neuraminide alpha-2,8-sialyltransferase 1)
- SOST (sclerostin)
- DEF6 (DEF6 guanine nucleotide exchange factor)
- ZNF93 (zinc finger protein 93)
- FRMD1 (FERM domain containing 1)
- CX3CL1 (C-X3-C motif chemokine ligand 1)
- MRPL41 (mitochondrial ribosomal protein L41)
- CRACDL (CRACD like)
- GPRASP3 (G protein-coupled receptor associated sorting protein family member 3)
- TEDC2 (tubulin epsilon and delta complex 2)
- FMO3 (flavin containing dimethylaniline monoxygenase 3)
- PLCZ1 (phospholipase C zeta 1)
- ENKUR (enkurin, TRPC channel interacting protein)
- RASD1 (ras related dexamethasone induced 1)
- GPR83 (G protein-coupled receptor 83)
- SLC9A2 (solute carrier family 9 member A2)
- NPNT (nephronectin)
- ZSCAN31 (zinc finger and SCAN domain containing 31)
- COL6A6 (collagen type VI alpha 6 chain)
- TFPI (tissue factor pathway inhibitor)
- PCDHA9 (protocadherin alpha 9)
- ATP6AP1 (ATPase H+ transporting accessory protein 1)
- SLC26A3 (solute carrier family 26 member 3)
- PPIP5K1 (diphosphoinositol pentakisphosphate kinase 1)
- LANCL1 (LanC like glutathione S-transferase 1)
- NAALADL1 (N-acetylated alpha-linked acidic dipeptidase like 1)
- NDOR1 (NADPH dependent diflavin oxidoreductase 1)
- ZBTB8A (zinc finger and BTB domain containing 8A)
- PDGFRL (platelet derived growth factor receptor like)
- NKAIN2 (sodium/potassium transporting ATPase interacting 2)
- PAG1 (phosphoprotein membrane anchor with glycosphingolipid microdomains 1)
- PCNP (PEST proteolytic signal containing nuclear protein)
- SH2D4B (SH2 domain containing 4B)
- C11orf42 (chromosome 11 open reading frame 42)
- SFI1 (SFI1 centrin binding protein)
- PRP4K (pre-mRNA processing factor kinase PRP4K)
- TM9SF4 (transmembrane 9 superfamily member 4)
- IFI16 (interferon gamma inducible protein 16)
- DGCR2 (DiGeorge syndrome critical region gene 2)
- ADRA1D (adrenoceptor alpha 1D)
- ANGPTL7 (angiopoietin like 7)
- CLIC2 (CLIC family member 2)
- MMP14 (matrix metallopeptidase 14)
- NPM2 (nucleophosmin/nucleoplasmin 2)
- SRCIN1 (SRC kinase signaling inhibitor 1)
- PPEF1 (protein phosphatase with EF-hand domain 1)
- PAFAH2 (platelet activating factor acetylhydrolase 2)
- MRPL30 (mitochondrial ribosomal protein L30)
- E2F2 (E2F transcription factor 2)
- PAK3 (p21 (RAC1) activated kinase 3)
- MTMR7 (myotubularin related protein 7)
- SLC66A2 (solute carrier family 66 member 2)
- POPDC3 (popeye domain cAMP effector 3)
- C6orf136 (chromosome 6 open reading frame 136)
- ADAM32 (ADAM metallopeptidase domain 32)
- VDAC2 (voltage dependent anion channel 2)
- ACKR4 (atypical chemokine receptor 4)
- ATP12A (ATPase H+/K+ transporting non-gastric alpha2 subunit)
- RGPD6 (RANBP2 like and GRIP domain containing 6)
- ZC3HAV1 (zinc finger CCCH-type containing, antiviral 1)
- ZBED3 (zinc finger BED-type containing 3)
- GMCL1 (germ cell-less 1, spermatogenesis associated)
- SBF2 (SET binding factor 2)
- VMP1 (vacuole membrane protein 1)
- TRIM2 (tripartite motif containing 2)
- CASR (calcium sensing receptor)
- TIMM17B (translocase of inner mitochondrial membrane 17B)
- PRMT9 (protein arginine methyltransferase 9)
- SCG5 (secretogranin V)
- RTL6 (retrotransposon Gag like 6)
- ATP2C1 (ATPase secretory pathway Ca2+ transporting 1)
- ARID4B (AT-rich interaction domain 4B)
- L3MBTL1 (L3MBTL histone methyl-lysine binding protein 1)
- IDS (iduronate 2-sulfatase)
- LRFN5 (leucine rich repeat and fibronectin type III domain containing 5)
- BIVM (basic, immunoglobulin-like variable motif containing)
- ZNF12 (zinc finger protein 12)
- TAF3 (TATA-box binding protein associated factor 3)
- TSPAN15 (tetraspanin 15)
- TP53 (tumor protein p53)
- PGAP3 (post-GPI attachment to proteins phospholipase 3)
- ZNF134 (zinc finger protein 134)
- MRPL55 (mitochondrial ribosomal protein L55)
- C1orf226 (chromosome 1 open reading frame 226)
- SPARCL1 (SPARC like 1)
- LRRC17 (leucine rich repeat containing 17)
- TES (testin LIM domain protein)
- PCCA (propionyl-CoA carboxylase subunit alpha)
- ZBTB5 (zinc finger and BTB domain containing 5)
- ELAC2 (elaC ribonuclease Z 2)
- TNS1-AS1 (TNS1 antisense RNA 1)
- PCDHB15 (protocadherin beta 15)
- KCNIP2 (potassium voltage-gated channel interacting protein 2)
- SLC46A1 (solute carrier family 46 member 1)
- KHK (ketohexokinase)
- PIWIL2 (piwi like RNA-mediated gene silencing 2)
- TENT5D (terminal nucleotidyltransferase 5D)
- CHL1 (cell adhesion molecule L1 like)
- SLC5A11 (solute carrier family 5 member 11)
- GPR34 (G protein-coupled receptor 34)
- LRRC19 (leucine rich repeat containing 19)
- NTMT2 (N-terminal Xaa-Pro-Lys N-methyltransferase 2)
- TMEM200B (transmembrane protein 200B)
- PROCA1 (protein interacting with cyclin A1)
- EMC9 (ER membrane protein complex subunit 9)
- IGSF11 (immunoglobulin superfamily member 11)
- PRPF3 (pre-mRNA processing factor 3)
- MAP4K2 (mitogen-activated protein kinase kinase kinase kinase 2)
- MAN1B1 (mannosidase alpha class 1B member 1)

Gene set: SPRYD3
SPRY domain containing 3.  (NCBI Entrez Gene Database, 84926)
